# LIVF001-011

Organism: Homo sapiens
Source: Enrichr library LINCS L1000 Chem Pert Consensus Sigs
Set type: genes differentially expressed after treatment with a drug or compound
Resource: https://maayanlab.cloud/sigcom-lincs/#/Download

Up-regulated or higher (245):
CFH, TNFAIP6, PLOD2, PRAME, TGM2, KRT5, TAC1, GPRC5A, FGF13, FSTL1, MGP, NKG7, HES1, MPZL2, IFNG, SORBS2, TGFBR3, MMP12, ADRB2, NFIB, CPE, PPARG, TARP, ARPP19, ENOSF1,
ADM, CDH3, AQP1, CXCL13, WEE1, TYMS, ARHGAP6, NPY, SEMA3C, CTSK, GZMA, SLC38A1, TRIM29, CAST, MFAP4, APOD, ZNF185, RPL39L, KRT17, FSCN1, CDC25B, PDGFD, S100A2, RAC2, ARHGDIB,
FGFBP1, GLIPR1, SLC5A6, SLC15A2, MAPKAPK3, AGTR1, LPCAT1, STOM, FOXF2, PCNA, KRT18, C7, TFPI, MT1M, NEFH, RBM34, NBL1, TBX3, KRT7, TCIM, LUM, ZNF165, CSTA, HSPH1, ID1,
ATP6AP2, MXRA7, STMN2, BAG2, NDNF, CP, ENAH, MCTP2, SERPINB1, GNPTAB, TMEM135, DIRAS3, SLC4A4, EIF5A, ENPP2, TACSTD2, PFKL, KRT6B, CTTN, SRC, IL13RA2, RGS5, ANOS1, CHSY1, CD79A,
UBR7, SNAPC1, GPC3, GALNT7, LAMC2, COX7A1, F3, SERPINI1, KCNN4, MACF1, ACKR3, HOPX, EAF2, FABP5, RND3, DNAJB6, TGIF1, BAZ1A, HTATIP2, TMEM230, HNMT, CYP1B1, CTSZ, HSPB8, SFRP4,
GUCY1A1, EGR1, CLEC11A, MMP7, MMP2, HPRT1, COXFA4L2, STIMATE, CLGN, CXCL1, CA2, ARAP2, LMO2, DUSP4, FBLN1, C1R, KYNU, HLTF, MSMB, BAZ2B, PTHLH, ID3, PLAT, TXNRD1, OSBPL10,
MICB, CHGB, GRAMD2B, GZMH, PRSS23, KRT6A, DUSP5, TUBB6, STK17A, CARHSP1, CRK, TCTN1, REL, HCLS1, SPRR3, CADM1, DUSP6, IGFBP4, APLP2, ETNK1, CXCL2, EIF2S3, NMD3, TPD52, EOGT,
ERG, CDKN1A, CST1, COCH, SERPINB5, LXN, RHOF, ACTR2, CEMIP2, DLD, CDC20, GDF15, COL14A1, RGCC, SFN, PPL, POU2AF1, EIF4G1, HSD17B11, JCHAIN, ALDH1A3, PGAM1, GJA1, SLPI, PIP,
PSCA, C1S, KLK2, GREM1, LAMP3, KCNK3, CYBA, SCG2, PRKCH, SNAP25, PTGER4, SLC39A8, ANXA1, KRT14, ADIRF, PHACTR4, DNAJB4, HAT1, MALL, COL15A1, IFT25, ANXA3, LITAF, CAV1, CYTL1,
TATDN2, CD40, ASPH, TIPARP, SPRR2B, TAOK3, KRT19, EHF, QSOX1, EFEMP1, KRT13, TMEM100, SC5D, ANXA4, ZMPSTE24, TMPRSS2, PBX3, IGFBP6, RRM2, MAGEA3

Down-regulated or lower (249):
A2M, AACS, AAMDC, ABHD6, ABI1, ACAA2, ACADVL, AHSG, ALDH3A2, ALDH3B2, ALOX15B, ANG, ANXA9, AQP9, ARHGEF40, ATXN1, AZGP1, BARD1, BCAM, BMP4, BRD4, CA12, CBR3, CCL2, CCR7,
CD1D, CD36, CD4, CD44, CD48, CD74, CDH2, CDKN1B, CEMIP, CFP, CHST1, CIAO3, CLEC7A, CLIC5, CLTB, CLU, COASY, COL6A3, COQ8A, CPSF4, CREB1, CRYAB, CSF3R, CTDNEP1, CTNND1,
CYB5A, DAD1, DCAF8, DCTN3, DDX3Y, DES, DHRS1, DIP2C, DIPK1A, DMD, DNAJC7, DNASE1L3, DOK5, DPM3, DPP6, DSE, DYNC1LI2, EDF1, EEIG1, EFNB2, EIF1AY, ELOVL4, EMID1, EMX2, ENO3,
ENPP1, EPHB6, ERBB2, ESR1, FABP7, FAS, FBLN5, FBXL7, FCN1, FLG, FLRT3, FOXG1, FPR1, FSD1, GFRA1, GGH, GPRC5B, GRIK2, GRINA, GSTA4, GYPC, HAL, HAMP, HAS2, HDAC5,
HLA-B, HLA-DQA1, HOMER3, HOXC10, HSDL2, IL1R2, IL22RA1, IMPA2, JARID2, KAZN, KDM5D, KIAA0232, KIF5B, KLHL21, KLK11, KRAS, LCAT, LEF1, LGALS2, LILRA4, LIPA, LRRC8D, LYZ, MAGED1, MAMLD1,
MAP4K4, MCF2L, MICAL1, MRPS2, MSLN, MSRB2, MTA1, MTPAP, MUC13, MYB, NANOG, NAT1, NBPF10, NDP, NDUFA9, NDUFS4, NELL2, NFATC3, NFIL3, NMT2, NOTCH1, NOTCH2, NOTCH2NLA, NPY1R, NRCAM,
P2RY13, P3H2, PAEP, PAFAH1B1, PARP2, PBX1, PCLO, PDCD4, PDGFC, PDP1, PDSS1, PECR, PEG3, PELI1, PFN2, PHACTR1, PHYH, PIK3R1, PLXNA1, PLXNC1, POF1B, POLE2, PPP1R13B, PPP2R3A, PRRC2B,
PRUNE2, PTGER3, PTGS1, PTN, PTOV1, PVALB, RAB11FIP2, RAB15, RAB20, RAD23B, RALGPS1, RASA1, RBPJ, RELB, RETREG3, RGL1, RNASE1, ROBO1, RPS4Y1, RPS5, RXRA, SEC16A, SELENBP1, SEMA4C, SF3A2,
SGCB, SGCE, SHROOM2, SLC16A10, SLC25A14, SLC67A1, SNCAIP, SORBS1, SPINK4, SRPX, SRRM2, STK38L, STOML2, STXBP1, SULF1, SUSD4, TCEAL2, TECR, TFF3, TGFBI, THBS4, THY1, TIAM1, TIPRL, TJP2,
TLR5, TMEM176A, TNFRSF11B, TNFRSF21, TNFRSF25, TNNT1, TNS1, TOB1, TREM1, TRHDE, TUBB2A, UBAC1, UBE2L6, VCAM1, WAC, WASF3, WT1, YME1L1, ZBTB18, ZC2HC1A, ZFAND5, ZFPM2, ZNF415, ZNF586
